Organism: Homo sapiens
Source: Harmonizome dataset Tahoe Therapeutics Tahoe 100M Perturbation Atlas
Set type: drug perturbation
Association: gene-drug perturbation associations by differential expression of gene following drug perturbation
Measurement: gene expression by RNA-seq

Increased expression (100):
CD55 LMO7 MGAT5 SLC2A1 PDLIM5 KLF5 WAC ESYT2 FAT1 KRT18 RCOR1 MARK3 ITPRID2 RAB10 LGALS3 RRM2 IGFBP3 LAMA4 RPLP0 CLTC ANXA2 TPT1 BAMBI P4HA1 SEMA3B
SLC12A2 NR4A1 ANXA1 GFPT1 MTHFD1L PTPN12 NFIA MYC SAMD5 SCFD1 PUM2 KLF3 GNPDA1 RBPJ RPL35A FAR1 STT3B CDC42BPB REV3L BBX TAF1D LRPPRC RPS8 PRKDC PPFIBP1
SERPINB1 RPL11 SGPP2 GPRC5A GARS1 CHD1 SMARCC1 SEC31A TBC1D4 RPS6KA5 CTBP2 SF3B1 DHX15 MAT2A RREB1 OXR1 CCT6A TANC1 RUNX2 EZH2 EFNB2 KPNB1 GNG4 RPS2 TRIO
SERPINB2 NAA25 ALG13 NCOR2 MLLT10 OXSR1 HNRNPA3 THSD4 RUFY2 RPL22L1 FYN SCAF4 CDK13 LRRC58 SFTPA2 DSCAM MAD1L1 INSIG2 RPL9 KDM6A CRIM1 RB1CC1 FRAS1 KDM6B PARD3

Decreased expression (100):
- EEF2 (eukaryotic translation elongation factor 2)
- TMSB10 (thymosin beta 10)
- HSPA5 (heat shock protein family A (Hsp70) member 5)
- UBC (ubiquitin C)
- HSP90AB1 (heat shock protein 90 alpha family class B member 1)
- AHNAK (AHNAK nucleoprotein)
- IER3 (immediate early response 3)
- HMGA2 (high mobility group AT-hook 2)
- RPS27A (ribosomal protein S27a)
- NPM1 (nucleophosmin 1)
- ITGA2 (integrin subunit alpha 2)
- GAPDH (glyceraldehyde-3-phosphate dehydrogenase)
- ARL6IP1 (ARL6 interacting reticulophagy regulator 1)
- ENO1 (enolase 1)
- RAD51B (RAD51 paralog B)
- IMMP2L (inner mitochondrial membrane peptidase subunit 2)
- ITPKC (inositol-trisphosphate 3-kinase C)
- RPS3 (ribosomal protein S3)
- EIF1 (eukaryotic translation initiation factor 1)
- ATXN1 (ataxin 1)
- RPL4 (ribosomal protein L4)
- LAMC2 (laminin subunit gamma 2)
- EGFR (epidermal growth factor receptor)
- AREG (amphiregulin)
- VMP1 (vacuole membrane protein 1)
- ZNF292 (zinc finger protein 292)
- RPL23 (ribosomal protein L23)
- RPS19 (ribosomal protein S19)
- PDE4B (phosphodiesterase 4B)
- CD36 (CD36 molecule (CD36 blood group))
- RPS4X (ribosomal protein S4 X-linked)
- SDC4 (syndecan 4)
- PKM (pyruvate kinase M1/2)
- LAMB3 (laminin subunit beta 3)
- PHLDA1 (pleckstrin homology like domain family A member 1)
- EIF4A1 (eukaryotic translation initiation factor 4A1)
- PCBP2 (poly(rC) binding protein 2)
- MAN1A1 (mannosidase alpha class 1A member 1)
- LOC112694756 (uncharaterized LOC112694756)
- PHF14 (PHD finger protein 14)
- RPL3 (ribosomal protein L3)
- PNISR (PNN interacting serine and arginine rich protein)
- FLNA (filamin A)
- USP9X (ubiquitin specific peptidase 9 X-linked)
- CD44 (CD44 molecule (IN blood group))
- PTGES3 (prostaglandin E synthase 3)
- PDIA3 (protein disulfide isomerase family A member 3)
- PRRC2C (proline rich coiled-coil 2C)
- YAP1 (Yes1 associated transcriptional regulator)
- AKAP12 (A-kinase anchoring protein 12)
- YWHAZ (tyrosine 3-monooxygenase/tryptophan 5-monooxygenase activation protein zeta)
- SCLT1 (sodium channel and clathrin linker 1)
- KHDRBS1 (KH RNA binding domain containing, signal transduction associated 1)
- PDIA4 (protein disulfide isomerase family A member 4)
- RPL15 (ribosomal protein L15)
- RPL32 (ribosomal protein L32)
- TOP2A (DNA topoisomerase II alpha)
- PABPC1 (poly(A) binding protein cytoplasmic 1)
- RPL31 (ribosomal protein L31)
- EHBP1 (EH domain binding protein 1)
- KTN1 (kinectin 1)
- HDAC2 (histone deacetylase 2)
- SEPTIN7 (septin 7)
- FBXL17 (F-box and leucine rich repeat protein 17)
- RPL14 (ribosomal protein L14)
- POLR2A (RNA polymerase II subunit A)
- PPP1R12A (protein phosphatase 1 regulatory subunit 12A)
- FHL2 (four and a half LIM domains 2)
- ARID4B (AT-rich interaction domain 4B)
- NAV2 (neuron navigator 2)
- MT1X (metallothionein 1X)
- HNRNPH1 (heterogeneous nuclear ribonucleoprotein H1)
- CTNNB1 (catenin beta 1)
- SOS1 (SOS Ras/Rac guanine nucleotide exchange factor 1)
- JUN (Jun proto-oncogene, AP-1 transcription factor subunit)
- SET (SET nuclear proto-oncogene)
- S100A10 (S100 calcium binding protein A10)
- RPS6 (ribosomal protein S6)
- KDM3A (lysine demethylase 3A)
- CPOX (coproporphyrinogen oxidase)
- RPS29 (ribosomal protein S29)
- RPS12 (ribosomal protein S12)
- ASPH (aspartate beta-hydroxylase)
- HSPA8 (heat shock protein family A (Hsp70) member 8)
- ROCK2 (Rho associated coiled-coil containing protein kinase 2)
- PLAUR (plasminogen activator, urokinase receptor)
- RPL5 (ribosomal protein L5)
- SMC1A (structural maintenance of chromosomes 1A)
- HSP90B1 (heat shock protein 90 beta family member 1)
- BICD1 (BICD cargo adaptor 1)
- FAF1 (Fas associated factor 1)
- SRRM2 (serine/arginine repetitive matrix 2)
- RPS5 (ribosomal protein S5)
- EZR (ezrin)
- VPS13B (vacuolar protein sorting 13 homolog B)
- EMP1 (epithelial membrane protein 1)
- DOCK5 (dedicator of cytokinesis 5)
- MYH9 (myosin heavy chain 9)
- ABR (ABR activator of RhoGEF and GTPase)
- EXOC4 (exocyst complex component 4)

Gene set: Methylprednisolone succinate_SW48
Methylprednisolone succinate perturbation in SW48 cell line (Tahoe Therapeutics)
